Organism: Mus musculus
Source: Enrichr library RNAseq Automatic GEO Signatures Mouse
Set type: genes differentially expressed between conditions of a GEO RNA-seq study

Up-regulated or higher (250):
1700037C18Rik 1810009A15Rik 2200002D01Rik Aamdc Abcb1b AC139131.1 AC182748.3 Acaa1a Acad12 Actn3 Acyp1 Adamtsl5 Adig Adprh Agpat1 Agrn Aimp1 Aimp2 Aldh5a1 Ankrd13c Aopep Ap2m1 Arf5 Asb10 Atp5f1e
B3galnt2 B3gat3 B4galnt1 Banf1 BC023829 Bmper Bnip3 Bok Caap1 Camk2a Cbx2 Ccdc181 Ccdc80 Cct3 Cd55 Cfd Chordc1 Chpf2 Ciao2b Cib2 Clip1 Cmas Coa4 Col10a1 Commd4
Coq10a Cox7a2 Crip1 Csnk2a1-ps3 Cst6 Ctbp1 Ctdsp1 Ctps1 Ctsz Cyb5r1 Cyc1 Czib Dhrs7c Diablo Dnajb2 Dpy19l1 Dusp29 Dusp3 Dym Dynll2 Dynlt1f Dzip3 Efcab6 Eif3f Entpd4
Epm2a Ercc2 Erlin1 Espn Exoc7 Fadd Fam185a Fastk Fdps Fhod3 Fkrp Flt3l Fmc1 Fyb1 Gatb Gbp10 Gcdh Gins2 Gm12070 Gm14416 Gm15459 Gm15542 Gm16531 Gm18180 Gm18588
Gm31520 Gm4332 Gm44289 Gm4459 Gm4924 Gm7389 Gm8424 Gm9978 Gnal Gnb1 Gpx1 Gpx8 Grip2 Gstm2 Gtpbp3 Hal Hars2 Hbegf Hck Ifi27 Ift52 Il4ra Ino80b Intu Irf2bp1
Itsn1 Jpt1 Krt7 Lap3 Lgals1 Lsm5 Lynx1 Macrod1 Maged2 Mapk11 Mapk14 Metrn Mettl23 Mrpl17 Ms4a4b Mtln Mybpc2 Myf6 Myh1 Myh4 Mylk4 Mylpf Myoz1 Nanp Ncbp2
Ndufa12-ps Ndufa2 Ndufb6 Ndufc1 Neurl2 Nhej1 Niban1 Nnat Nnmt Oas1a Oxct1 P2rx6 Panx1 Pck1 Pex6 Pfdn1 Pgam2 Phf13 Phkg1 Pih1d1 Plac9 Plin1 Pold1 Polr2f Ppcdc
Ppil3 Ppp1r14bl Prdx1 Prdx2 Prkca Prkcb Psmb10 Psmb5 Psmd5 Psme2b Psmg1 Pvalb Pxmp2 Qng1 Rapsn Rcan1 Rdh16 Rex1bd Rnaset2a Rnf113a2 RP23-145I16.3 Rpl11 Rpp14 Rps27 Rps29
Rps3a1 Rps6ka4 Sel1l3 Serf2 Shc2 Shisa4 Slc1a1 Slc25a23 Slc39a3 Slc6a7 Slco3a1 Sln Smdt1 Smim26 Sms Snapc1 Snrpd2 Spin4 Spon1 Spr Sqstm1 Src Stab2 Sulf2 Taldo1
Tceal3 Themis2 Timm8a1 Tmem14a Tmsb4x Tmt1a Tnip3 Tomm7 Tpmt Trappc2l Tspan4 Tubb2a Tvp23a Uap1l1 Uba52rt Uchl1 Uqcc3 Uqcr11 Uros Usp10 Vamp5 Vta1 Wdr25 Wsb2 Zfp213

Down-regulated or lower (250):
Arxes2, Myom2, Arid2, Veph1, Npc1, Myh13, Aph1b, Srrm2, Aifm2, Gucd1, Setd4, Rgl2, 1700088E04Rik, Cnot3, Atf2, Dhrs3, Mast4, Scube1, Lbhd1, Ppargc1a, Gm13784, Ssh2, Appbp2, Gemin8, Pmm1,
Bmf, Gm28035, Med13l, Med14, Mlip, Sp4, Cmtm4, Cwc25, Tanc2, Cybrd1, Wdr81, Myo10, Zfp655, Sh3bp5, Gpatch8, Larp1b, Prokr2, Usf3, Fam184a, Gtf2a1, Gm17906, Pcnx1, Pcnp, Spaar, Tenm3,
Pms2, Cacnb4, Oas3, Pank1, Ccdc174, Insr, Max, Kpna2rt, Esr1, Zbed6, Prpf38b, Eif4g3, Gja8, Slc43a1, Cacna2d4, Slc38a6, Epha2, Zbtb20, Cep350, N4bp2, Prr11, Atg2b, Neu3, Txlng, Npepps,
Ctns, Gm3200, Nipbl, Pln, Rhebl1, Bclaf1, Ccdc85a, Rbm12b1, Lrrk1, Unc13b, Sh3rf2, Bltp1, Gm10288, Klf4, Gm9843, Trpm3, Arhgap26, Rgs7, Wipf2, Akap11, Synb, Nopchap1, Ubap1, Snx7, Parp4,
Taf9, Gm8494, Ocrl, Chrna2, Ccdc157, Fut2, Spata31e4, Klhl20, Itih2, Tent4b, Elk4, Vps13d, Tmem181a, Art3, Upf3b, Rreb1, Zdhhc23, Atxn2, Zfp955a, Acer3, Gm9938, Mast2, Csmd2, Ddx46, Itga2b,
Hmbox1, Mas1, Kdm5d, Trim2, Zfp952, Zfp318, Nr4a3, Pstk, Hnrnpa3, Gpr37, Gm13237, Rps6kb2, Slc24a3, Yod1, Fam240a, Akirin1, Cyria, Rora, Gda, Zdhhc2, Wif1, Hhip, Setd2, Gm5746, Zfp646,
Pdcd6, Fbxo31, Mmrn1, Rnf32, Gm14914, Stum, Ankrd17, Slc38a4, Cpeb4, Dkk2, Ptn, Rad17, Birc6, Exosc10, Rasal2, Atn1, Cnnm3, Gm9797, Crebbp, Ube4a, Apod, Gm19065, Pou2f1, Cngb1, Myh2,
Asxl2, Nfat5, Usp24, Tmem82, Ptp4a1, Dgkb, Sf1, Ppargc1b, Zfp369, Mga, Igf1r, Cep43, Sgip1, Gm14325, Qtman, Fyco1, Purb, Hoxa10, Usp34, Pctp, Deptor, Rnf38, Fundc2b, Dgke, Amotl2,
Fam229b, Slc23a2, Gm5884, Gen1, GM9864, Aqp11, Noct, Hdgfl3, H2ac19, Gm6741, Tas1r3, Map3k11, Ash1l, Asap1, Fam168a, Gm10780, Sipa1l3, Cyfip2, Pip4p1, Bace1, Gm10052, Ssr3, Amn1, Sbds, Kcnq3,
Huwe1, Tusc2, Pin4, Nudt11, Fam98b, Ryr2, Ppil4, Pbx1, Abcb1a, Dennd1b, Fat4, Lamb3, Tnrc6b, Dnm3, Fmo1, Tmem245, Gm12693, Rc3h1, Ppp1ccb, Csdc2, Ubn2, Dhrs11, Triml1, Fos, Etaa1

Gene set: Erα Transcriptome GSE86520 1
Study: GSE86520
